CPC012 VCAP 24H-BRD-K51941867-10.0
Homo sapiens, Enrichr library LINCS L1000 Chem Pert

Set type: genes differentially expressed after treatment with a drug or compound
Resource: https://clue.io/

Up-regulated or higher (11):
H4C4 CRYZ CRYGA CEP135 BAIAP3 ATP1A1 ABHD2 DAG1 HEMK1 GYS1 DKC1

Down-regulated or lower (11):
- ADCK2 (aarF domain containing kinase 2)
- ARL2BP (ARF like GTPase 2 binding protein)
- CALU (calumenin)
- EAPP (E2F associated phosphoprotein)
- IL6ST (interleukin 6 cytokine family signal transducer)
- MVB12B (multivesicular body subunit 12B)
- NOX4 (NADPH oxidase 4)
- NOX5 (NADPH oxidase 5)
- NPHP4 (nephrocystin 4)
- PRKCI (protein kinase C iota)
- YRDC (yrdC N6-threonylcarbamoyltransferase domain containing)
